Organism: Homo sapiens
Source: Harmonizome dataset LINCS L1000 CMAP Signatures of Differentially Expressed Genes for Small Molecules
Set type: small molecule perturbation
Association: gene-small molecule associations by differential expression of gene following small molecule perturbation
Measurement: gene expression by L1000 assay

Increased expression (48):
- 1060P11.3
- ANO1 (anoctamin 1)
- C4BPA (complement component 4 binding protein alpha)
- CPS1 (carbamoyl-phosphate synthase 1)
- DDX17 (DEAD-box helicase 17)
- DNAJB1 (DnaJ heat shock protein family (Hsp40) member B1)
- DUSP2 (dual specificity phosphatase 2)
- DUSP5 (dual specificity phosphatase 5)
- EGR1 (early growth response 1)
- EGR2 (early growth response 2)
- ESR1 (estrogen receptor 1)
- FIS1 (fission, mitochondrial 1)
- FOS (Fos proto-oncogene, AP-1 transcription factor subunit)
- FOSB (FosB proto-oncogene, AP-1 transcription factor subunit)
- GPRC5A (G protein-coupled receptor class C group 5 member A)
- GRAMD4 (GRAM domain containing 4)
- GRB14 (growth factor receptor bound protein 14)
- H1-2 (H1.2 linker histone, cluster member)
- HLA-DMA (major histocompatibility complex, class II, DM alpha)
- HLA-DPA1 (major histocompatibility complex, class II, DP alpha 1)
- HLA-DPB1 (major histocompatibility complex, class II, DP beta 1)
- HLA-DQB1 (major histocompatibility complex, class II, DQ beta 1)
- HLA-DRA (major histocompatibility complex, class II, DR alpha)
- HLA-DRB1 (major histocompatibility complex, class II, DR beta 1)
- IFI27 (interferon alpha inducible protein 27)
- IGL (immunoglobulin lambda locus)
- IRF8 (interferon regulatory factor 8)
- MX1 (MX dynamin like GTPase 1)
- NELL2 (neural EGFL like 2)
- NME4 (NME/NM23 nucleoside diphosphate kinase 4)
- NPY1R (neuropeptide Y receptor Y1)
- NR4A2 (nuclear receptor subfamily 4 group A member 2)
- PEG3 (paternally expressed 3)
- PLAAT4 (phospholipase A and acyltransferase 4)
- PTCH1 (patched 1)
- PTGES (prostaglandin E synthase)
- REEP1 (receptor accessory protein 1)
- RPS11 (ribosomal protein S11)
- SERPINA1 (serpin family A member 1)
- SIK1 (salt inducible kinase 1)
- SLC7A8 (solute carrier family 7 member 8)
- SORD (sorbitol dehydrogenase)
- SUV39H1 (SUV39H1 histone lysine methyltransferase)
- SYNE2 (spectrin repeat containing nuclear envelope protein 2)
- TGM2 (transglutaminase 2)
- TMT1A (thiol methyltransferase 1A)
- WASL (WASP like actin nucleation promoting factor)
- WNT5A (Wnt family member 5A)

Decreased expression (31):
CSRP1 ACKR3 PPP3CA GREM1 TIMP3 PAM ATF5 CHN1 S100A7 CAV1 ACSL3 FBXL12 FNBP1 TFRC FILIP1L HAT1 PTX3 SYNM S100A9 BZW2 ITGAV IGF1R ENOPH1 DFFA SERPINE1
TUBB2B MYL9 PSMD4 SQLE FAM107A CXCL14

Gene set: BRD-A10523515_GSK-429286A_HA1E_24_h_3.33_um
